# estradiol 5757 mouse GSE2195 sample 3621

Organism: Mus musculus
Source: Enrichr library Drug Perturbations from GEO
Set type: genes differentially expressed after treatment with a drug or compound
Resource: http://www.ncbi.nlm.nih.gov/geo/

Up-regulated or higher (334):
Abce1, Ezr, Trim28, Lgals1, Gps1, Cdc42, Psmd7, Wdr1, Snu13, Srrt, Tubb2a, Eif3j1, Ywhag, U2af1, Rhoc, Gspt1, Cnih1, Ier3, Sprr2e, Surf4, Ckb, Cebpz, Sqle, Jund, Smdt1,
Creld2, Pcp4l1, Stat3, Hspa8, Adrm1, Socs2, Srpra, Pno1, Myh14, Cebpb, Cct3, Hif1a, Ywhaz, Stat5a, Tle3, Slc39a7, Cdk2ap1, Aars1, Gng5, Nab2, Midn, Sox18, Sf3a2, Rbbp7, Hnrnpd,
Manf, Eno1b, Eng, Nars1, Ppp1r14b, Selenot, Klf4, Prdx1, Eif3g, Dvl1, Krt7, Ppp4c, Fos, Inhbb, Hnrnph1, Cstb, Fbl, Mat2a, Nop56, Hbb-b2, Utp4, Eif2s1, Hbb-b1, Ddx21, Gapdh,
Tubb3, Mt2, Serp1, Flnb, Uqcrq, Txnl4a, Hopx, Ostc, Tinagl1, Atf5, Xbp1, Slc6a13, Erh, Wdr77, Csnk1a1, Ftl1-ps2, Hsp90b1, Actg2, Arf4, Eif5, Errfi1, Asns, Emp1, Bzw2, Eif6,
Tsr1, Rsl1d1, Stk40, Psma6, Ramp3, G3bp1, Mapkapk2, Cebpd, Vmp1, Myl12a, Eif1, F3, Ranbp1, Isyna1, Smoc1, Cd164, Sec61a1, Psat1, Dscaml1, Hspa1b, Rars1, Gng12, Rbpms, Psmd4, Lrrc59,
Amd2, Hspa4, Usp10, Actn1, Snrpb, Slc3a2, Gars1, Agpat5, Psmd6, Nr4a1, Actr3, Elavl1, Plet1, Bzw1, Gtpbp4, Larp1, Igf1, Ppia, Slc25a39, Psmd12, Gar1, Tubb6, Nutf2, Hsp90aa1, Sar1a,
Anxa6, Hspa5, Col6a2, Aimp2, Timm23, Pnp, Glipr2, Hdlbp, Dio2, Litaf, Gja1, Ctla2a, Jmjd6, Psmb3, Cox6a1, Fkbp4, Hspd1, Pdxk, Azin1, Mad2l1, Gorasp2, Nrp1, Psma3, Pum3, Col6a3,
Arpc2, Ran, Alyref, 5730408K05Rik, Vasp, Fbln2, Prrx2, Tuba1c, Bysl, Emg1, Lmna, Lcn2, Cldn7, Rhob, Serpinh1, Prmt1, Inpp5a, Sprr2i, Cystm1, Rasd1, Ldlr, Cfl1, Atp1a1, Sprr2g, Alad,
Ptges, Dusp1, Ppa1, Ppm1g, Klk1b9, Cnn1, Mir686, Fkbp1a, Tubb5, Mt1, Eif3c, Padi1, Gadd45a, Sft2d1, Gm11847, Anp32b, Aco2, Stip1, Padi2, Eif4a3, Anxa2, Mrfap1, 5430421N21RIK, Tra2b, Sec61b,
Vapa, Psmb2, Ldha, Hba-a1, U2af2, Ccl2, Hsd17b11, Socs1, Ctsb, Ssr3, Srsf9, Ptp4a1, Tpm4, Anxa3, Myh9, Tmed2, Mogs, Glrx3, Hsph1, Dnaja1, Cyc1, Hspa9, Nop58, Akt1, Plk2,
Egr1, Capza1, Nedd4l, Slc7a5, Socs3, Arhgdia, Psmb6, Frmd6, Angptl2, Twist2, Rhou, Nop2, Slc35b1, Cct4, Srsf2, Sprr2f, Ptges3, Rrbp1, Slc12a4, Pgr, Ier2, Polr2l, Dynll1, Nhp2, Top1,
Slc66a3, Rbm3, Nucleolin, Bcat1, Ly6a, Trir, Gas6, Atf4, Arf1, Zfp598, Rraga, Gal, Tacstd2, Idi1, Morf4l2, Ube2n, Ptpn1, Pgam1, Hnrnpa2b1, Clptm1, Cltc, Psmd1, Gm7334, Psmc2, Sgk1,
Gdi1, Pcbp1, Lamc2, Nomo1, Iars1, Cct7, Krt85, Rab5if, Atp6v0c, Ggta1, Gnai2, Psma2, Calu, Thbs1, Gpx3, Rrs1, Elf3, Hspe1, Synpo, Etf1, Psme3, Eif3d, Gadd45g, Bud31, Eif1a,
Sec13, Mthfd2, Cnbp, Sf3b3, Actb, Srm, Tars1, Ctps1, Srsf6

Down-regulated or lower (266):
Acaa2, Acta1, Anpep, Anxa11, Anxa5, Aoc3, Apcdd1, Apoe, App, Aqp1, Arhgef25, Atp1a2, B2m, BC094435, Bgn, Bnip3l, Bok, C78339, Cachd1, Calb1, Cavin2, Cavin3, Cbx6, Ccl21a, Ccng2,
Cd47, Cd59a, Cd99, Cdh5, Clk1, Cnn3, Cnpy2, Cog6, Col15a1, Col1a1, Col1a2, Col3a1, Col5a2, Cox7a2l, Cpe, Cpne3, Cpt1a, Cst3, Ctdsp2, Ctsd, Ctsf, Cyb5r3, Dazap2, Dbp, Dcn,
Ddah2, Dennd2b, Dmpk, Dnaaf10, Dock9, Dpt, Ech1, Eef1a1, Eef2, Lbp, Eid1, Enpp2, Ephx1, Ergic3, Fam171a1, Fkbp9, Fmo1, Foxo3, Fxyd1, Fzd2, Gabarapl1, Gas1, Gbp7, Gdf10, Glmp,
Gm10845, Gm11353, Gm6570, Gpc3, Grb7, Grcc10, Grina, Gstm1, Gstz1, Gtf2i, H1f0, H1f2, H2ac6, H2az2, Hadh, Hcfc1r1, Hdac5, Hk1, Dap, Id2, Ifitm3, Igf1r, Igf2r, Igfbp3, Igfbp6,
Igsf8, Islr, Itih5, Itm2b, Itm2c, Bri3, Kctd12, Laptm4a, Laptm4b, Ldb2, LOC67527, Lpp, Lsp1, Lta4h, Ltbp4, Lum, Ly6c1, Ly6e, Macf1, Maf1, Map1lc3b, MARC2, Marcks, Marveld1, Mbtps1, Mcam,
Mef2d, Mela, Mfap2, Mgp, Mmp14, Mxd4, Myadm, Myh11, Myl12b, Mylk, Ndp, Ndufa7, Nfib, Nfix, Npnt, Nr1d2, Nrep, Nsa2, Numa1, Palm, Papss1, Pcp4, Pcyox1, Pdcd4, Pdgfra,
Penk, Per3, Pgrmc1, Plac8, Plp2, Pltp, Pnrc2, Postn, Pkd2, Psd, Ptch1, Ptms, Ptov1, Pygb, Rabac1, Rack1, Ralbp1, Ramp1, Ramp2, Rarres2, Reck, Rere, Rev3l, Rflnb, Rin2,
Rmnd5a, Rnf167, Rpl10, Rpl10a, Rpl13, Rpl13a, Rpl19, Rpl21, Rpl22l1, Rpl23a, Rpl27a, Rpl27a-ps4, Rpl28, Rpl3, Rpl34, Rpl36, Rpl37, Rpl5, Rpl6, Rpl7, Rplp0, Rplp1, Rps10, Rps15a, Rps16-ps2,
Rps18-ps6, Rps19, Rps24, Rps26, Rps27a, Rps27rt, Rps3, Rps3a1, Rps5, Rps6, Rps7, Rsph3b, Rsrp1, S100a10, S100a6, Scarb1, Serinc3, Serping1, Sesn1, Sfrp2, Sgce, Sh3bgrl, Slc39a4, Slc6a6, Smarca2,
Smtn, Sox17, Sparc, Sparcl1, Spock2, Sppl3, Sptbn1, Add1, Ssbp2, Sun2, Svil, Tcn2, Tef, Tgfbi, Thra, Thy1, Tle5, Tmem119, Tmem123, Tmem176b, Tmsb10, Tmsb4x, Tnfsf12, Tnxb, Tomm7,
Tpst1, Tpt1, Tradd, Tsc22d1, Tspan9, Txnip, Ubb, Vkorc1, Wdr6, Wfdc2, Wls, Ypel3, Zbtb20, Zfand6, Znrd2

Study: GSE2195
